# CRCGN016_MCF10A.TP53.M_24H:O08

Organism: Homo sapiens
Source: Harmonizome dataset Carcinogenome Chemical Perturbation Carcinogenicity Signatures
Set type: small molecule perturbation
Association: gene-small molecule perturbation associations by differential expression of gene following small molecule perturbation
Measurement: gene expression by L1000 assay

BRD-K61463582 32.82 um perturbation at 24 h in MCF10A.TP53.M (Carcinogenome)

Increased expression (83):
MEF2C, ABHD4, SH3BP5, SNAP25, FOS, GPER1, APBB2, GARRE1, FAM184A, SYN1, EPN2, GABRA1, SNCA, LGMN, PLEKHA1, SNAP91, RAPGEF1, MAP2K1, ACADM, KCNE4, RGS7, ATP6V1G2, DENND2D, CMTM6, BCAP29,
GTPBP8, EHD3, SLC29A3, DCPH1, EXOSC4, LMO3, NEFM, EMP2, CYP27A1, ACAA1, ARHGAP1, SNCB, GDF7, MGLL, SCN3B, VSNL1, SLC5A6, SNTB2, CLDN10, SLC17A7, LPL, SMARCC1, GNG3, BAX, TBC1D9,
SWAP70, GABRG2, GABBR2, ETS1, RHOBTB2, FZD4, RBFOX1, AGPS, LRP2, ECM1, TPGS1, CPM, BMP6, SLC12A5, TRAPPC2L, CEBPD, SLC2A14, SLC66A2, SYT1, NUDT11, ZNF747, UNC13A, HTR2A, ARHGAP24, CDK17,
APOE, CYB5A, DDN, ATAD2B, NSG2, RAB8B, CTNNA2, APRT

Decreased expression (78):
CCNB1, KIF14, DHRS7, TRAPPC3, HSPA8, TIMP1, CDK4, GRN, ANXA2, PIH1D1, ERBIN, TBCA, PCCB, TAF9, MNX1, HAX1, CHCHD2, MRPS15, KPTN, HINT1, LSM5, PFN2, DROSHA, RAD17, MRPS17,
VPS45, FOXO4, ASPM, GTF2IRD1, NBPF3, PLA1A, LOC107986346, AURKA, CKS1B, AOAH, SERF1A, ASNS, RACGAP1, JADE2, TRIB3, PPWD1, CEBPB, SETD1A, RPS5, DHPS, ARB2A, MNDA, KBTBD2, B4GALT3, SMG8,
MEAF6, R3HDM2, CBX3, INTS8, PHB2, MTERF3, MRPL9, ITGAL, COPZ1, ECT2, NSA2, BTN3A3, TRIM58, EIF3L, FTL, NDUFB1, CASP3, AURKB, ZFYVE26, BLCAP, CBX1, BCAS3, BORA, HDAC3, CCN3,
C1GALT1C1, GAA, TAC4
